Organism: Homo sapiens
Source: Enrichr library LINCS L1000 Chem Pert
Set type: genes differentially expressed after treatment with a drug or compound
Resource: https://clue.io/

Up-regulated or higher (104):
AASS, ACTL7A, ADCY9, ADSL, ADSS2, AKIRIN2-AS1, AKR1A1, AKR1C1, ALOX5AP, ANK2, APC2, APOE, ARHGAP26, ARSD, ASIC2, ATP5PF, ATP6V0E1, AURKA, BMP7, BNC2, CD59, CDHR1, CEP57, CHN2, CIAPIN1,
CLCNKB, CMAS, CTSE, DCAF11, DDX31, DLEC1, DTL, DYRK1B, EPS8, ERG, ERLIN1, FGF14, GRM4, GRM5, GYG2, HAX1, HBB, HDC, HESX1, HSPG2, HUS1, ID4, IFNGR1, IFT81, IGF2R,
IGFALS, IL16, ING1, IPO9, ITGB3, JPT2, KCND3, KCNJ5, LHFPL6, LLPH, LOC100170939, LOC220594, LONP2, LOXL2, LRFN4, METTL4, MFNG, MTMR1, NOC2L, NPAS2, NPBWR2, NPRL2, NR2F6, NR3C1, NRP1,
OGFOD1, OLFML2B, PDE4DIP, PIGH, PKLR, PKP3, PLPBP, PMP22, PMPCA, POLD4, PPP2R5D, PRKCI, PTK2B, PTPN22, PTPRO, RABL6, RNMT, RPAP1, SHTN1, SPACA9, ST3GAL6, SYNGR3, TDRD3, TFDP1, TM4SF1,
TMEM267, TRPM3, XPNPEP2, ZNF586

Down-regulated or lower (31):
- HNRNPH2 (heterogeneous nuclear ribonucleoprotein H2)
- ZSCAN16 (zinc finger and SCAN domain containing 16)
- VPS72 (vacuolar protein sorting 72 homolog)
- PLCB3 (phospholipase C beta 3)
- CPNE6 (copine 6)
- GPR135 (G protein-coupled receptor 135)
- CLEC4M (C-type lectin domain family 4 member M)
- GMFB (glia maturation factor beta)
- CDV3 (CDV3 homolog)
- SLC25A13 (solute carrier family 25 member 13)
- ATP1B1 (ATPase Na+/K+ transporting subunit beta 1)
- DKC1 (dyskerin pseudouridine synthase 1)
- PAGR1 (PAXIP1 associated glutamate rich protein 1)
- HNRNPL (heterogeneous nuclear ribonucleoprotein L)
- OXCT1 (3-oxoacid CoA-transferase 1)
- ZNF862 (zinc finger protein 862)
- APOA1 (apolipoprotein A1)
- ABHD5 (abhydrolase domain containing 5, lysophosphatidic acid acyltransferase)
- ZNF91 (zinc finger protein 91)
- ME2 (malic enzyme 2)
- CNOT4 (CCR4-NOT transcription complex subunit 4)
- SHB (SH2 domain containing adaptor protein B)
- ERBB2 (erb-b2 receptor tyrosine kinase 2)
- CCKBR (cholecystokinin B receptor)
- EML3 (EMAP like 3)
- DAXX (death domain associated protein)
- ANO10 (anoctamin 10)
- PTK2 (protein tyrosine kinase 2)
- JMJD7 (jumonji domain containing 7)
- BLMH (bleomycin hydrolase)
- ATP2A3 (ATPase sarcoplasmic/endoplasmic reticulum Ca2+ transporting 3)

Gene list: CPC008 VCAP 24H-tl hras26 brd-k01877528-10.0
